Organism: Homo sapiens
Source: Enrichr library LINCS L1000 Chem Pert
Set type: genes differentially expressed after treatment with a drug or compound
Resource: https://clue.io/

Up-regulated or higher (126):
CDH3, TBC1D1, NRG1, HACL2, ADAM28, PKP3, NR0B2, ATXN10, C5, ABCA5, RPA2, DDX31, CREBL2, CHRNA9, NPM3, TAPBPL, GDI2, CCL25, STIMATE, VWA7, UBQLN2, CBLL1, CEP76, UBE2C, HOMER2,
AKR1C2, MPC2, PLCE1, CTBP2, CDHR1, AKR1B1, LAP3, EDEM3, DAPK1, CAPG, ITGA7, APOE, DICER1, EPOR, LMX1B, MELK, CALM3, ZNF512B, FTSJ1, KLHL27, ABR, CHMP4A, DCAF10, MIIP, NR0B1,
EXOSC4, PAX4, YIPF1, OAT, TKFC, ACTL7B, SPATA6, BRD3OS, CPD, ARHGEF3, SLC27A3, TATDN2, SYNGR3, ECPAS, CAP1, MPIG6B, ALG8, DHX9, TACR2, ERG, PRKAG2, POLD4, JPT2, TMEM39B, BTF3P11,
ATP1B1, BICRAL, ERLIN1, ALG12, FSCN1, CCND1, EPB41L2, MTCL1, EZH1, BCR, HHLA1, YME1L1, UTP25, MAGOHB, CCDC51, GLS, HLF, ACP1, KDM4A, BUB1, IGFBP1, HSPH1, CDKN3, ZNF646, HEMK1,
CXCL11, INF2, BAP1, MVB12B, EPN2, FOXRED2, CCDC144A, PLS1, ASRGL1, RRAGA, WASHC3, PTK2B, ALDH1L1, ITSN1, ANP32A, ATG5, NPM1, DIO3, ACTL7A, FTSJ3, ENDOU, HNF4G, ABI2, NOSIP, IGHM,
PGGHG

Down-regulated or lower (288):
ABCD1, ABHD2, ACOT13, ACSBG1, ACTA1, ACTB, ACTR5, ADAM5, ADCK2, ADCY1, ADGRB3, ADGRE3, ADGRF5, ADI1, ADO, ADSS2, AICDA, ALAD, ALOX12, ALOX12B, ALOX5, ALOX5AP, ALPL, AMD1, AMH,
ANKHD1, ANKLE2, ANKRD12, ANKRD2, ANKRD27, ANKRD36BP2, ANO10, ANXA3, ANXA5, AP1M2, AP1S1, AP1S2, AP4S1, APAF1, APC2, APP, APPBP2, ARHGAP25, ARHGAP26, ARHGDIB, ARHGEF10, ARHGEF40, ARL1, ARMC8, ARMC9,
ARMCX5, ARSB, ASAP3, ASB1, ASNS, ATM, ATP2B1, ATP5MJ, ATP6V0A2, ATP6V1D, ATP8B4, B4GALT7, BACH1, BBIP1, BCAP29, BCAR3, BCAT1, BCL6, BLCAP, BOP1, BTN3A1, C19orf53, C22orf31, C2CD2, C7,
CABP1, CACNG1, CADM4, CALCRL, CALR, CAPNS1, CAPRIN1, CAPRIN2, CASK, CASP10, CCNC, CD47, CD6, CD69, CD84, CD86, CDC123, CDC14A, CDC14B, CDC16, CDC25A, CDC42EP3, CDH18, CDH2, CDKL5,
CEACAM5, CENPA, CES3, CETP, CHIC2, CHKA, CHL1, CHML, CHRNA4, CHST3, CIC, CLDN9, CLEC5A, CLN3, CLTC, CNIH1, CNOT4, CNPY2, CNTLN, COA1, COL10A1, COL18A1, COL4A6, COL5A1, COPB2,
COPE, COX5B, COX6A1, CPNE6, CR2, CRK, CRYAA, CRYAB, CRYBB1, CSPG4, CTNS, CYP19A1, CYP1A1, CYP2C9, CYP2D6, DAXX, DBN1, DCAKD, DDOST, DEGS1, DENND5A, DFFB, DLX4, DNAAF1, DNAJC1,
DNAJC9, DOT1L, DUSP3, DYNC1H1, DYRK1B, EBP, EED, EGFR, EIF4G1, ELMO1, ENOPH1, EPHA4, ESRRA, FAM215A, FBXW4P1, FCAR, FCGRT, FDFT1, FERMT2, FGF18, FGFR1, FGFR2, FH, FLAD1, FLJ11292,
FOLH1, FRAT1, FRAT2, FUBP1, FUT2, FXYD3, GAB2, GABPB1, GABRA5, GABRG2, GABRR2, GDF2, GFER, GFI1B, GHR, GK, GMIP, GML, GMPR2, GNAS, GNB3, GOLGA7, GORASP2, GPATCH3, GPLD1,
GPM6A, GPR25, GPRASP3, GPX7, GRAMD1C, GRK3, GSTA1, GTF2A1, GTPBP4, GUCA2B, GUCY1A2, GZMH, H2AC4, H2AC6, H2AC8, H2AZ2, H2BC5, H2BC8, H2BC9, HAMP, HGF, HIF1AN, HNRNPA1, HNRNPC, HPCA,
HPGDS, HROB, IKBKE, IL1B, ITGB5, ITIH3, JMJD6, KHDC4, KIF14, KIFBP, LAGE3, LINC00574, LINC01558, LRRC41, LSR, MRM2, MTA1, MYL9, NALF2, NENF, NPAS2, NT5DC2, NTRK2, ODAD2, OXCT1,
PAFAH1B3, PCM1, PCMT1, PGM1, PIGB, PIK3R3, PIP4K2B, POU4F3, PPP1R13B, PRKACA, PRUNE1, PSME2, PTK2, PTPRC, PUF60, RAB31, RAC2, RADX, RPL39L, RPN1, SACK1E, SATB1, SHC1, SLC37A4, ST6GALNAC2,
STAT5B, SUGCT, TEDC2, TFDP1, TGFBR2, TIMM17B, TMEM259, TMEM97, TOR1A, TRAM2, WASF3, ZC2HC1C, ZNF862

Set: CPC006 A375 24H-dg-041-40.0
